Gene set: Conservation Innovation Dux4-Family Network GSE87282 1
Species: Mus musculus
Database: Enrichr library RNAseq Automatic GEO Signatures Mouse
Study: GSE87282
Set type: genes differentially expressed between conditions of a GEO RNA-seq study

Up-regulated or higher (250):
Abr, Actg1, Actn1, Actn4, Adcy7, Agap3, Ahnak, Angpt1, Angptl2, Ank, Ank1, Ankrd1, Anxa6, Aqp5, Arhgap22, Arl4c, Arl6ip5, Asph, Ass1, Atp6v1g1, Axl, B230219D22Rik, B4galt5, Bgn, Bok,
Camk2g, Capg, Capn2, Cav1, Cbx5, Cbx6, Ccdc80, Ccn4, Ccnd1, Ccnd3, Cd63, Cd82, Cdh15, Cdk14, Cdk2ap1, Cdon, Cfap43, Cfl2, Clcn4, Cnn2, Col1a2, Col4a2, Col5a3, Col6a3, Creb3l1,
Crip2, Csf1, Cspg4, Csrp1, Cthrc1, Cxcr4, Cyb5b, Cyp1b1, Dcakd, Ddr1, Ddr2, Ddx17, Dhcr24, Dmpk, Ece1, Ehbp1l1, Ehd2, Eml1, Emp1, Emp2, Eno3, Eps8, Ergic1, Ets2, Fads1,
Fads3, Fam20c, Farp1, Fdft1, Fdps, Fgfr1, Fhl2, Fkbp10, Foxk2, Frmd4a, Fstl1, Galnt1, Gas1, Glipr2, Gm5641, Gnb4, Gpc1, Gprc5b, Gpx8, Gramd4, Grem1, Gsn, H1f0, Hdac7, Hes6,
Hmga2, Hmgcs1, Hmgn1, Hnrnpa3, Dap, Idi1, Igfbp5, Il1r1, Inf2, Irf2bp2, Islr, Itga3, Itga7, Itgb3, Itpripl2, Jag2, Jph2, Elk3, Kcnn4, Kdelr2, Kirrel1, Klhl30, Lasp1, Ldlr, LHFP,
Lima1, Lmnb2, Loxl1, Loxl3, Lpp, Lrrfip1, Lrrk1, Lsp1, Lss, Ltbp1, Ltbp2, Lzts2, Magt1, Mbnl1, Mcm6, Megf10, Mgat4b, Mical2, Mlec, Mmd, Mmp2, Mrtfa, Msmo1, Msrb3, Mt1,
Myadm, Myl9, Myo1c, Myod1, Myog, Nab2, Ncam1, Nedd4, Nfix, Niban2, Nxn, Ogn, Olfml2b, P3h4, Pacs2, Paics, Parva, Parvb, Pclaf, Pdgfrb, Pdlim2, Pdlim4, Pimreg, Plau, Plekha2,
Pls3, Pmepa1, Prkar2b, Prkg2, Prrx2, Prss23, Ptgis, Ptpa, Tns1, Rab10, Rab31, Ralb, Rarg, Rasa3, Rbfox2, Rbms1, Rhobtb3, Rin1, Rps6ka4, S100a4, Scd1, Scd2, Scrn1, Scx, Selenon,
Sema3a, Sema7a, Septin2, Septin9, Serpine1, Sertad4, Spp1, Slc25a37, Slc27a1, Slc29a1, Slc38a1, Slc44a1, Slc44a2, Slc5a3, Slc6a6, Snx9, Acat2, Sorcs2, Spcs3, Spop, Srebf2, Ssr1, Stmn2, Sun1, Sun2,
Synpo2l, Syt13, Tagln, Tfdp1, Tgfb3, Thbs1, Timp2, Timp3, Tmem119, Tmem167, Tmem63a, Tns2, Tns3, Tpm1, Tpm2, Tpm4, Trim37, Trim55, Tsnax, Tspan4, Tspan9, Txndc12, Ugcg, Ugdh, Zfp36l2

Down-regulated or lower (250):
Dhx33, Zscan4b, Kdm5b, Gem, Glul, Nfil3, Eif1ad13, Prkx, Parp8, Alyreffm15, Ccdc117, Gm45038, Sh3bp4, Trp53bp2, Bag3, Zscan4d, Usp17la, Usp17lb, Ythdc1, Lmbr1l, Gm21037, Mettl6, Nop14, Rgs4, Pramel21,
Pnp, Plod2, Pramel24, Pramel19, Gm13040, Dact3, Ptgs2, Ezh2, Zfp488, Msantd5f9, Shox2, Pnpla8, Slc19a2, Lars2, Obox4-ps28, Prame62, Obox4-ps19, Gm17132, Tdpoz3, Tmem132c, Gm42785, Snw1, Tcstv2b, Alyreffm14, Tob2,
Rgmb, Rexo1, RP24-560O24.2, Pramel18, Gm7957, Ints12, Plk2, Alyreffm4, Zscan4c, GM17615, Pramel43, Ddias, Prnp, Zfand2a, GM10800, Cblb, Gm21244, Gm15280, Ube2o, Sack1d, Pogz, Fzd4, Znhit3, Pramel16, Itm2a,
Gm42669, Gm37515, BC080695, Hspa1a, BC147527, Simc1, Pramel12, Gpd1, Plk3, Flrt2, Cstf2t, Elof1, Crot, Abi2, Dusp5, Slc1a5, Mid1, Ptger4, Tle4, Sesn2, Tmem131, Hspa1b, Eif1ad7, Rpia, Pmaip1,
Eif1ad6, Eif1ad3, Fam53c, Atf7ip, Usp17lc, Myzap, Rbm15, Alyreffm16, Srfbp1, GM21962, Obox4-ps21, Atf3, Ccn3, Usp17ld, Tlk2, Eif1ad8, Rbbp6, Prps1, Obox4-ps27, D16Ertd472e, Psg16, Prkcq, Usp17le, Alyreffm5, Taf1d,
Slc6a8, Alyreffm2, Lonrf3, Gm42927, Rnf122, Tmem72, Obox4-ps20, Tspyl1, Zscan4e, Gm7104, Pramel39-ps, Pramel11, Ctr9, Dnajb1, Areg, Fos, Clp1, Eda2r, Gm6189, Gm5699, Zscan4f, Gtf2b, H3c14, Nfe2l2, Fam107b,
Gm17131, Mtmr10, Gm16478, Zscan4a, H2-K1, Alyreffm3, Hspa8, Pramel40, Hspa2, Lratd2, Slu7, Fundc1, Fbxo33, Gm21033, C1d, Hsph1, Kat2b-ps, Rlf, Tmem92, Ccng2, Ddhd1, Zfp972, Alyreffm13, Tcp11l2, Spopfm3,
Hexd, Casp8, Ppm1d, GM21293, Gm13722, Morc4, AC123873.1, Jade3, Cwc25, Nup98, Cpeb4, Maoa, Bnip3, Csrnp2, Eif2ak3, Polr2a, Plin2, Dhtkd1, Gm21035, Alyreffm12, Pramel31, Pramel44, Zfand5, Slpi, Them4,
Tcstv1a, RP24-351P7.8, Cebpa, Alyreffm17, Pramel36, Arhgef26, Zfp697, Arsk, Zfp217, Ubap1, Arid5a, Tcstv5a, Chd1, Sord, Gm13043, Gm21036, Nufip1, Zfp560, Tiparp, Jup, Usp25, Selenos, Hsp90aa1, Zswim6, Adamts1,
Ints6l, Uap1, Eif1ad15, AF067061, Rnd1, Tnfrsf22, Ppp1r15a, Spty2d1, Alyreffm9, Tigd2, Qtrt2, Gm8723, Tcstv6a, Chd6, Pramel53, Eif1ad10, Slc25a20, Kdm6a, Uspl1, Dcbld1, Eloa, Gm8701, Hmgn5, Etv3, Dbr1
